Set: PID1
Species: Homo sapiens
Database: Harmonizome dataset LINCS L1000 CMAP CRISPR Knockout Consensus Signatures
Description: phosphotyrosine interaction domain containing 1.  (NCBI Entrez Gene Database, 55022)
Link: https://ncbi.nlm.nih.gov/gene/55022
Set type: gene perturbation
Association: gene-gene associations by differential expression of gene A following perturbation of gene B
Measurement: gene expression by L1000 assay

Increased expression (249):
IGFBP2, PAK1, GSTA1, MAGEA3, FRS2, AZGP1, PLK1, PIP, CES1, GRB14, GAB2, SELENOP, ANPEP, TMEM176B, OXA1L, CLU, ADI1, LGALS3BP, CRP, TMT1A, TP53BP2, MGLL, ACSL1, LSM5, KIF14,
ARPP19, PDZK1, TOX3, INSR, TFF3, OLFM1, MAGEA12, C4BPA, FGG, ARG1, EPCAM, ZCCHC14, SLC19A2, NBPF10, LRIG1, SLC25A46, FKBP5, CP, TMEM176A, CEACAM6, C4BPB, MT1E, APOD, HP, MT1HL1,
SLC43A3, HAL, EPB41L4B, SMC1A, CPVL, RPS6KA2, HTATIP2, SCGB2A1, MAN1A1, PTBP3, RAPGEF5, KRT18, CPB1, GBA1LP, NUP93, RUNX3, AUTS2, LRRC41, SPC25, HOXB6, AK4, DHCR24, SHTN1, C9, SEC16A,
OXTR, TMSB15A, GOLM1, TFDP1, MT1H, IQCE, CFD, EIF4G1, SORBS3, SERPING1, MKI67, NCOR2, ENPP2, MAML1, CLNS1A, NID1, CXCL12, CYBRD1, APOH, MSX1, FNBP1, HSPA1A, HLA-DPA1, CRK, SOCS1,
SLC31A2, NOLC1, CRTC3, ANO1, PDE2A, AGT, CCDC6, GNA13, CPD, GLB1L2, IGFBP1, CTDSPL, SLC27A2, DNASE1L3, PLA1A, GGCT, DEFB1, MRPS30, COBL, NHERF1, GPC3, SOAT1, ACVR1B, RYBP, CLTA,
EHHADH, SLC7A6, SERPINA5, FUS, SH3BP4, F9, MID1IP1, TPBG, LARP1, FGFR2, SERPINA1, FAR2, ALCAM, CYP2C8, SUN1, FOXM1, TOMM34, QPRT, FBP1, GPM6B, NOTCH2, HMGCS2, AGTR1, NAT1, MT1X,
CYP2B6, DDHD2, CRISPLD2, PELO, UGT2B4, PRPS2, APCS, MAEA, ALDOB, SAP30, SERPINA6, CLEC3B, ZYX, GRINA, GAS1, SORD, C14orf132, ALB, SCGB2A2, FAM107A, POR, NEFH, CBX1, SORL1, PPIF,
PODXL, NUDC, RNF4, ZNF589, ZBTB18, ALDH8A1, WFDC2, NETO2, SULT1A1, YY1AP1, CREBBP, REC8, ALDH1A2, ADCY1, SPATS2L, IL33, GCA, UBR5, HNRNPA2B1, PSRC1, CTNNAL1, MT2A, CIRBP, GLDC, NAXD,
SMS, LY75, CYTIP, HIP1, CCL18, EIF5, STK10, TFPI2, GCLM, CFH, MET, DEPDC1, ADCY3, ANKHD1, C1QB, GAS6, VWF, HOXB2, C8orf33, FRAT2, GATM, IL27RA, CYP2A6, GTF2I, TBL1X,
CASP7, RBPJ, TBP, PTDSS1, CYFIP2, RBM47, C7, CCL13, CFP, INPP5A, MT1G, IRX5, RAD9A, HNRNPA1, ANXA3, MED28, CHD9, STK26, C1orf115, MSH6, AQP9, GNAI2, DCPH1, SNRNP200

Decreased expression (250):
HOPX, AMIGO2, MMP7, KRT81, LDOC1, SFRP4, LXN, TRIB2, GALNT1, KRT16, JCHAIN, MMP1, S100P, CXCL14, IFI6, NMB, REG1A, LY6D, PMEPA1, NFKBIE, MMP9, POU2AF1, MEF2C, FABP4, VLDLR,
HERC6, BHLHE41, GJA1, PI3, LOXL2, PPP1R3C, CHP1, NPIPB3, SPINK2, NVL, SPRR3, GYPC, ANXA1, IFI27, ID3, SLC16A4, PDE4D, QPCT, SPOCK1, SERPINB8, MAF, FHL1, CEMIP, ID1, ENC1,
CHI3L1, GREM1, TARBP1, CD58, PDLIM3, RSAD2, PLAT, RHCG, CTSE, COL11A1, CEACAM7, SIK1, MX1, CLCN3, PLN, LAMP5, SLC4A4, GSAP, LBH, S100A10, KRT13, CCL5, MBOAT7, DYNC1I1, ZMYM2,
SLN, GSTT1, PSMB9, KRT6A, NEDD9, ZEB1, EAF2, IFITM1, KLF2, TNFRSF17, ISG15, MYBPC1, SLC7A5, MTF2, PRKAR2B, BANK1, NELL1, GZMA, LCK, ZBTB20, YPEL5, REG3A, CBR4, NDRG4, CD320,
HBD, CD79A, SEC14L2, ADAMDEC1, CD79B, RCN2, COL5A2, CTSK, HMGCS1, RGS1, ACTA1, PRKCQ, MICAL2, DEFA5, S100A8, DDX60, LOX, INPP4B, SPRY1, ATP9A, PCK1, SMAD3, CD74, ISG20, JUNB,
RPP40, MOSPD1, LAT2, SMYD3, HEBP2, CRYAB, CYP24A1, EMP1, CEBPA, PKIA, DUOX2, ZNF395, MAN1A2, AMDHD2, DNAJA3, COMP, MYBL1, SLC25A37, VGLL4, TENT5C, MMP13, REG1B, BMP7, DYNLL1, UCHL3,
ACAN, DCK, FBN2, TGFA, CREG1, VAMP8, IARS2, COL1A2, PPP3R1, IKBKE, CORO1A, MTMR11, SLC5A6, POSTN, REXO2, SLC6A14, SPON2, CKAP4, SLC75A1, HOXA5, UCHL1, C1QTNF3, DHRS11, HBB, GALNT7,
CTSZ, GSN, H1-2, LTB, TDP2, CRNN, CD34, CNN3, CD69, MICU2, CST1, IFIT1, CTSH, TMPRSS11E, BPHL, NDUFA7, PPA2, EPHB2, PTPRCAP, TCF4, JAG1, PDZK1IP1, CRNKL1, DOK5, MMP11,
IVL, GLRB, MRPL40, ADIRF, ZNF91, CLCA4, GINS1, CRLF1, OAS1, TOX, RHBDF1, ITGA7, SLC25A14, RAP2B, RHOBTB1, LGR5, AMACR, ID4, BCAS3, GPD1, GSDME, SPOCK2, ADIPOQ, TNNC1, NCAM1,
DCHS1, RNF128, RGS4, CFI, FILIP1L, EPHX3, PLIN1, PAPSS1, CXCL10, KANK1, TGFBI, DDIT3, SERPINI1, RRAS, CKM, MRPL57, SLC26A2, CIDEA, BBX, SPINK4, EIF4G3, ADO, SPCS3, COLEC12, SCD5
